# Differentially Expressed Proteins In The Liver Of 10 Mon HD Q175 Mice Vs Q20 PXD005641

Organism: Homo sapiens
Source: Enrichr library HDSigDB Human 2021
Set type: gene signatures collected for Huntington's disease research
Resource: https://www.hdinhd.org/

Genes (426):
MIPEP, AP5B1, USP9Y, PSME4, XRCC4, OXSR1, PSMA2, IGHV7-4-1, ITM2B, LILRA2, UGT1A6, PXMP4, BRD7, UPF1, CDC16, MTSS1, CFL2, AMOTL2, MYL12A, ATP5PF, NSFL1C, WDR82, PKD2, DNAJC5, EIF1,
PON1, IGHV1-46, ITCH, CASD1, MNDA, AFF4, SGMS2, MSI2, MED22, MPDU1, TMA16, KDM6A, SLC16A1, SLC25A37, RPL13A, F8A2, ANO6, SYNPO2, TM6SF2, KATNAL1, SLC38A4, RPL10A, CYB5R3, ECM1, IGHV7-81,
SLC25A20, MICU2, NAGS, MYO1C, AP2S1, MTRR, ARID4B, TTC39B, XPO1, GRN, TSC22D2, AGT, RBP4, HCCS, ART4, WDR33, FSCN1, PRKG1, SDHAF4, ASGR1, IGHV1OR15-1, ACBD3, ELP2, IGHV1-69-2, IFT25,
DMRTA2, MAU2, SLC27A2, RASGRP2, PEX14, IGHV1-69D, SLC30A10, SAR1A, BICD2, EIF2S2, SLCO1B1, ITPK1, EIF2AK4, CDK18, UTP14C, CCNL2, HDAC7, SLC25A15, GPHN, ALKBH8, MYL12B, ELOVL5, RPP25L, F10, THUMPD1,
HSD3B2, ZW10, SLC43A2, PIGR, ZFAND2B, HTT, FNBP4, BCKDHB, MEPCE, UPK3B, RALGPS2, VPS13C, NRBP1, HSPA12A, IRAK3, DENND4C, ADAT2, PDS5B, FBXO9, IGHV1-58, H2AC4, IGFBP1, NUMB, AGA, MINDY1,
PPP4R2, MRPS17, ELP1, ACOT11, C1QBP, CANX, RILP, ATP1A4, CARS1, PDSS2, CUL4A, IGHV1-18, AKAP1, CYP2A6, ATP5MK, GSG1L, MRPS9, IGHG4, TFCP2, DNAJC4, SHROOM3, CHIA, DNAJB2, NUP155, UGT3A2,
ATM, SREK1IP1, OMA1, QSER1, ARL5A, TUBA8, IMMT, MTMR6, HBE1, TMEM168, TTN, PRKRIP1, MOB2, COQ8A, IGHV1-45, RPL18, TOMM7, SLC25A1, CREG1, ZG16, HP1BP3, CISH, SLC39A14, IGHV1OR21-1, ATP11C,
LILRA1, TBC1D2, SH3GL1, SLCO1B3, PSAP, WDR44, EIF4E2, SLC22A23, GLRX3, IGHV1-24, MB, F8A3, AKT2, TMEM205, THAP12, PPP3R1, YME1L1, IRF2BP2, CPN2, DENND11, PYHIN1, LILRB5, LILRB1, IGHV1-3, XPOT,
RER1, SRP14, KIAA2013, CFAP20, PTPRB, DDX25, CAB39L, USP9X, CYP2A7, WDR75, NVL, RORC, CCDC85C, DNAJC25, IGHV1OR15-9, CERS3, LILRB2, THBS1, DNAJC25-GNG10, LILRA6, CA5A, MLEC, LIN9, CNOT1, MAF1,
FYRD1, SWAP70, CLPTM1, LILRA3, TNFRSF14, TVP23B, MRPL9, MLLT1, GLCE, RFC2, TMEM222, VPS16, BANP, INHBC, NXT2, CYP2A13, NRN1, F11, DNAJB12, PWP2, CCND3, NDUFB11, CDK13, TRDN, DDX51,
CWC25, CCNL1, CHPT1, TVP23C-CDRT4, IGHG1, TMEM115, KIF5A, UBE2O, HM13, EEF1AKMT2, HTATSF1, IGHV1-69, TRIM7, SYNPO, TNS3, LYN, BRMS1, POP1, APC, UTY, TACC1, LYZ, MMP2, ZFYVE19, ERG28,
CPA1, PAK1IP1, HGFAC, IGHV1-8, GYG1, UTP14A, COL6A3, DDX20, PIGS, TPD52L2, STRA6LP, ONECUT1, NUDT18, WIPI2, NDUFC1, RAB10, MRPS18C, SGCB, TVP23C, SQSTM1, IGHV1-38-4, IGHG3, TCF25, IGHG2, VPS35,
HOXB2, RTN3, CTNNA3, SLC12A6, USP25, LANCL2, RAB3GAP2, ISCU, CAAP1, CMC4, PIKFYVE, EPB41, CDH2, CELA2B, AADAT, MLH1, YKT6, RIOK2, TFG, SLC13A3, RWDD2B, IDS, NUDC, HMGN5, SLC67A2,
PPID, WDR3, NOL7, PRKCSH, SPCS3, HSD3B1, AP4S1, FPGS, LILRA4, PRRC2B, BMI1, SLCO1B7, GNL3L, CYP20A1, AGPAT5, SLC29A1, SEC24A, PHLDB3, SFPQ, KPNA3, TPM3, ARF5, SF3B5, UBE2J2, MTDH,
CHP1, GPX1, PEA15, PUM1, IGKV1-27, PELO, EBP, PXMP2, DNM1L, SLC17A4, COMMD3-BMI1, PTMA, MRPS10, SKP1, ADAM9, IRF2, ARSB, FILIP1L, ZCCHC17, ARHGEF10L, SHROOM1, SLC10A1, PITPNB, RFX7, AGPAT2,
TINF2, LIMK2, COQ10B, TARDBP, UGT3A1, DNAJB6, TNS1, SRSF3, INTS12, PET100, IPO9, CELA2A, HSD17B7, CAMKK2, GRAMD2B, ARF4, TESK1, TTC1, ERCC3, GANAB, OGFR, UBXN4, CKM, LYRM9, RETREG2,
RPN2, FKBP4, SPP2, STT3A, PGRMC1, DERL1, RIOX2, DDX18, TRAM1, MLYCD, EPN1, SLC43A3, GPX3, SRPK1, PTPN18, H2AC8, CS, F8A1, P3H1, CCNT2, CDS2, YEATS4, IGHV1-2, UBR3, HNRNPD,
MTHFD1L
